# CHRDL1

Organism: Homo sapiens
Source: CM4AI KOLF21J CRISPRi Gene Perturbation Atlas, Harmonizome

Up-regulated genes (264):
ABCA9, ABCB1, ACTL10, ACTR3C, ACVR1, ADRA1D, AGT, AHNAK2, AK3, AKR1C2, AKR7L, ALAS2, ALOX12B, ALOX15, ALX4, AMH, ANKRD61, ARHGAP30, ARL14EPL, ARRB2, ATP1A4, AVPR1A, B4GALNT1, BAG5, BBS12,
BCAS3, BDP1, BICD1, BOLL, BOP1, BTNL9, C16orf78, C16orf86, C1QTNF9B, C20orf144, C8orf74, CALD1, CALHM1, CAPN14, CARD18, CARD6, CATIP, CATSPERT, CCDC190, CCER2, CCNT1, CD177, CD27, CD300A, CDC42EP5,
CDKAL1, CDYL2, CFAP126, CFAP299, CFAP61, CHM, CLEC6A, CNGB3, COL17A1, COL20A1, COMT, CSAG1, CSF2RB, CXCR6, CYP4A22, CYS1, DMAC2L, DNAH2, DNASE1, DRD2, DSPP, DTWD1, DUSP16, ELOVL3, EPHX1,
EPX, ESD, FAM167B, FCGBP, FCN3, FGFBP1, FPR1, FRMD7, FRZB, GAD1, GC, GCAT, GFAP, GFRA3, GGN, GMFG, GPC4, GPR21, GPR61, GREP1, GSTA4, GSTM4, GTF2I, GUCY1A1, H2BC12L,
H4C15, HAL, HBZ, HCST, HERC3, HES4, HLA-DRB5, HORMAD1, HORMAD2, HTR3B, HYAL3, IL11RA, IL23A, IRF5, ISG20L2, ITGAM, ITPRID1, JAK2, KCNC2, KCND3, KCNK3, KLK5, LAMP5, LCN9, LIN28B,
LPA, LRIT3, LRRC72, LY75, LYZ, MAGEB17, MBIP, MEIG1, MEOX2, MIOX, MLIP, MLN, MOGAT3, MRPS18B, MRPS27, MRRF, MSANTD2, MT1HL1, MTCL1, MUC13, MUSTN1, MYL9, NAA80, NCBP1, NGEF,
NHSL1, NPB, NR0B1, NR4A3, NRGN, NRXN3, NT5DC4, NTSR2, OR10A6, OR2AG2, OR52A5, OR56A3, OTOF, P2RX2, PADI4, PARP9, PBOV1, PCDHAC1, PCDHB4, PCDHGA2, PDE6A, PDZD9, PGA5, PGM5, PIAS1,
PIGBOS1, PLA2G10, POLA2, PON1, PON2, POPDC2, POU5F2, PPFIA2, PPP1R15A, PRPH2, PRSS53, PSCA, PSPN, PTPRN, PXT1, RAG2, RASGRP1, RBP4, RD3, REC114, RIBC1, RIMBP2, RLN1, RPL3L, RRN3,
RXFP1, S100G, SCIN, SDR42E2, SERPINB3, SFPQ, SFTPB, SLC17A8, SLC22A13, SLC38A3, SLC40A1, SLC6A17, SLC6A18, SLITRK6, SLX9, SMIM45, SNX2, SPACA3, SPATA22, SPATS1, SPINK6, SUN3, TBC1D22A, TBC1D28, TBC1D3L,
TEKTL1, TEX29, TEX48, TEX53, TF, THPO, TM4SF20, TMEM126B, TMEM132D, TMEM238L, TNIP3, TNNC1, TPH1, TPPP, TPPP2, TREM1, TREX2, TRPM2, TSKS, TTC36, TTC9B, UGT2B7, UPF3A, UPK1A, UPK3A,
VCX, VN1R1, VSTM2A, VWF, VXN, WNT16, WNT2, XPNPEP2, ZACN, ZC2HC1B, ZEB2, ZNF221, ZNF555, ZNF648
